Organism: Homo sapiens
Source: Harmonizome dataset LINCS L1000 CMAP CRISPR Knockout Consensus Signatures
Set type: gene perturbation
Association: gene-gene associations by differential expression of gene A following perturbation of gene B
Measurement: gene expression by L1000 assay

Increased expression (249):
MAP7, CD40, CXCL9, AKR7A2, CXCL11, VCAM1, CXCL13, CLGN, IDO1, CXCL10, TIMM9, AKR7A3, DNMT3A, MYCN, LXN, ENPP2, GBP1, BASP1, SPINT2, SERPINE2, GCH1, TFF1, PCK1, PTGER4, TRIB2,
EAF2, CDC20, SMC1A, CALB1, NEFH, BIRC3, TOX3, KYNU, CCR7, SLC27A2, FBN1, HNMT, CXCL5, CITED2, CKS1B, SERPINI1, GUCY2C, SELL, KRT8, SMPDL3A, RHOF, LGR4, RNF144A, PRKACB, IGFBP4,
CEP15, PBX1, TFEC, WT1, PIP4K2A, NTS, BCL2A1, CSRP3, IL15, THY1, LCP1, PFKP, PLXNC1, CD86, NPR3, FMO1, SLC17A3, GALC, DEPTOR, PNMA1, LRP2, SAMSN1, SULT1C2, DCT, MMP12,
HILPDA, ARL4A, KRT7, PEA15, GREM1, DNAJC12, CD69, DUSP2, PREPL, ITK, SLC7A7, NANOG, SMCO4, PDZK1, PHLDA2, HEPH, SLC1A1, SLC3A1, MAGEA3, ATXN10, PMEL, NLRP2, ITPR1, NID2, TRAF1,
RHOB, SNX11, YWHAQ, BTN3A3, CHAC1, GZMA, P3H2, LY75, PIR, MGAM, SOCS1, GBP2, GLOD4, GCK, PTER, ALG6, ATP8A1, KYAT3, TM4SF4, SAP30, GPR137B, AP1M2, ZFAND1, BICC1, MLPH,
TARP, GATM, TMEM106C, DACT1, GATA6, CRIP1, TLR4, SLC38A1, COG7, CD36, RHOBTB1, CREB1, DNAJA3, LGALS2, SRGN, ABCC4, SPART, TPK1, RUNX3, HPGD, PTP4A1, MSH2, TIMM22, ACOT7, NAV3,
ANXA4, TCF21, BANK1, PPP2R3C, CYP1B1, CCL15, LRPPRC, TTC27, RPS6KC1, PLAGL1, WARS1, ZEB2, DPYD, MAF, ROBO1, AIM2, LACTB2, B3GALNT1, DCPH1, NVL, GJA1, CALD1, BTF3P11, SHMT2, PSMB9,
COL15A1, APEX1, USP48, TEX30, TRMT5, PJA1, SDCBP, CNN3, ENPP1, TMEM106B, PSMA3, AKT3, UBE2C, NMD3, SLC22A3, SIK1, GMFB, NAP1L3, TNFSF4, MS4A1, CCNA2, MYB, CEBPG, SKAP2, TNFRSF9,
TYR, CCNB1IP1, ZNF266, AKR1C3, PDK4, PDE10A, BBOX1, NNMT, CCL19, JAK2, STX6, PMP22, CXCL6, RAB29, IRAG2, CCT4, SNAI2, LAPTM4B, PAPSS2, DCXR, CLIC2, HCRT, GGT1, ZWINT, PAK1,
PAGE4, TRAF5, MRS2, FA2H, RPA3, SRD5A1, DPYS, AIMP1, EPHX2, MAP4K1, SERPINB9, EFHD1, SLC2A1, KLF11, AKR1B1, GALNT10, TGDS, HDDC2, TRIM37, ASPA, TAX1BP3, LIN28A, TNFAIP2, CRISP3

Decreased expression (249):
GAPDH, GNAS, USP7, EMP1, MT1E, SIRT3, MSX1, RPS4Y1, EIF5A, CASP2, TM9SF3, SLPI, MX1, FHL1, SNCA, PLTP, A2M, IFI6, KDM5D, AQP3, CRK, EIF1AY, LTF, ALOX5, PTCH1,
KRT5, LEF1, SPARC, CEACAM5, APOD, CYP4B1, SCD5, MGP, GABRP, IFITM3, DKK1, RGCC, ECM1, BEX1, C3, CFI, LCN2, PTPRE, THBS4, TRPM4, ALDH1A3, OPHN1, RELN, CP, GLUL,
NRN1, SERPINF1, CD14, SPINK1, HLA-B, TACSTD2, SLC26A2, MTUS1, EMP2, SRPX, IGFBP2, OXTR, MAOA, GSTP1, PCOLCE, CCN2, FBXW7, GALNT6, CASP10, CD163, MECOM, SERPINA1, PTP4A3, LGALS3, SCGB1A1,
SERPINA5, NRIP3, FCGRT, PLAUR, MT1F, ZDHHC7, ADGRA3, CD9, EIF2S3, G0S2, SERPINA3, ATP1A2, SSR4, BUD23, ABCA1, AREG, CD99, MT1HL1, AKR1C2, MT1X, MMP7, S100A11, ST6GAL1, EXPH5, LRRFIP1,
YBX3, KIF5B, FILIP1L, BCL3, DNTT, MXRA7, C5AR1, IFITM1, MZB1, DDX3Y, S100A8, TYROBP, CDH2, CRABP2, DBN1, ELOVL2, KLK11, TMED9, TGFBI, CLEC11A, SCNN1A, NFAT5, TCF4, RHBDF1, ELF3,
MT1G, PLA2G2A, GPX1, MBD1, SEC62, DEFB1, ZBTB43, MT1M, FAM171A1, MSLN, C1R, SORBS3, USP47, TNNC1, NCAM1, CTSB, ETV5, BPIFA1, ISG15, ITGA6, OLFM4, ATP1B3, VTCN1, ELK3, UCHL1,
FBLN2, EIF5B, MOXD1, EFEMP2, IFI44L, EFNA1, ADORA2B, ASPN, TIMP3, UNC93B1, DYNLL1, CES1, THOC2, MT1H, CTDSPL, BLNK, ANKRD11, HOMER1, NAMPT, GAS7, SFTPD, IFITM2, NFATC3, CYP2B6, C4BPA,
CYTL1, FGFBP1, CNTN1, ORM1, PAMR1, TCAP, RNASET2, STEAP3, PALMD, LGALS3BP, PLCB1, DDAH2, UBE2S, TXNIP, PCDH9, CHI3L1, HBEGF, RAMP1, ACSL5, SORBS1, DRAM1, FKBP11, ITGBL1, PROM1, DES,
MARCO, IFIT1, WFDC2, CD302, MVP, RAB15, BAALC, CST3, KLF5, MAP4, KANK1, SDS, COQ8A, MEX3C, SYBU, EEF1A2, TMBIM1, POLR2L, TPPP3, TIMP1, LPAR6, HELLS, LILRA2, HP, AKR1C1,
REEP1, CYBA, FAF2, IFI27, PGGHG, LTK, YES1, FKBP2, RUNX1, ANXA11, LZTS3, FBN2, CXADR, FPR1, VAMP5, LGALS1, SMARCD3, LAPTM5, SCRG1, SAT1, MRPL23, RNF130, MYBPC1, ANXA2

Gene set: TNFSF15
tumor necrosis factor (ligand) superfamily, member 15. The protein encoded by this gene is a cytokine that belongs to the tumor necrosis factor (TNF) ligand family. This protein is abundantly expressed in endothelial cells, but is not expressed in either B or T cells. The expression of this protein is inducible by TNF and IL-1 alpha. This cytokine is a ligand for receptor TNFRSF25 and decoy receptor TNFRSF21/DR6. It can activate NF-kappaB and MAP kinases, and acts as an autocrine factor to induce apoptosis in endothelial cells. This cytokine is also found to inhibit endothelial cell proliferation, and thus may function as an angiogenesis inhibitor. Two transcript variants encoding different isoforms have been found for this gene. [provided by RefSeq, Feb 2011] (NCBI Entrez Gene Database, 9966)
Link: https://ncbi.nlm.nih.gov/gene/9966
